CPC004 HCC515 24H-amcinonide-10.0
Homo sapiens, Enrichr library LINCS L1000 Chem Pert

Set type: genes differentially expressed after treatment with a drug or compound
Resource: https://clue.io/

Up-regulated or higher (65):
ABHD2, ACO2, ACOX3, ADCY9, ADRA1A, ADRA2A, ADRA2B, AGO2, AOX1, APC2, APOBEC3A, APOE, ARFIP1, ASB4, B4GALT4, BTBD2, BTF3P11, BUB1, C11orf71, C14orf93, C1QA, CCL18, CDKN2A, CERS4, CLSTN3,
CYP1A2, CYTH1, DNAJA2, ELAVL4, EPS15, EPS8L1, ESR1, FBXL12, FRMPD1, G6PC2, GTF2H2B, HIGD1B, HNF4A, HNRNPF, IFRD2, IFT81, IL16, INF2, ITSN1, KIF1B, KRT4, KXD1, LARP1, LHCGR, LINC00115,
MAPKBP1, NUDT7, OR10J1, PMVK, PRCP, RAB5A, RAP1GAP, RAP2A, SMNDC1, STUM, TBC1D1, TIPARP, TRIM13, WIPF2, ZWINT

Down-regulated or lower (83):
- ABCC6 (ATP binding cassette subfamily C member 6)
- ABCC8 (ATP binding cassette subfamily C member 8)
- ADAM23 (ADAM metallopeptidase domain 23)
- ADD3 (adducin 3)
- ALDH7A1 (aldehyde dehydrogenase 7 family member A1)
- AMIGO2 (adhesion molecule with Ig like domain 2)
- ANK2 (ankyrin 2)
- API5 (apoptosis inhibitor 5)
- APRT (adenine phosphoribosyltransferase)
- ARFGAP1 (ARF GTPase activating protein 1)
- ARHGAP35 (Rho GTPase activating protein 35)
- ATP4B (ATPase H+/K+ transporting subunit beta)
- ATP9A (ATPase phospholipid transporting 9A)
- BCLAF1 (BCL2 associated transcription factor 1)
- BFSP2 (beaded filament structural protein 2)
- BICD2 (BICD cargo adaptor 2)
- CA14 (carbonic anhydrase 14)
- CACYBP (calcyclin binding protein)
- CALU (calumenin)
- CARMIL1 (capping protein regulator and myosin 1 linker 1)
- CASP1 (caspase 1)
- CD7 (CD7 molecule)
- CGREF1 (cell growth regulator with EF-hand domain 1)
- CHD7 (chromodomain helicase DNA binding protein 7)
- CHRNA4 (cholinergic receptor nicotinic alpha 4 subunit)
- CLOCK (clock circadian regulator)
- COCH (cochlin)
- COMT (catechol-O-methyltransferase)
- COPZ1 (coat protein complex I subunit zeta 1)
- CPNE6 (copine 6)
- CPS1 (carbamoyl-phosphate synthase 1)
- CSPG4 (chondroitin sulfate proteoglycan 4)
- CYLD (CYLD lysine 63 deubiquitinase)
- DAXX (death domain associated protein)
- DDX27 (DEAD-box helicase 27)
- DRAM1 (DNA damage regulated autophagy modulator 1)
- DTX2 (deltex E3 ubiquitin ligase 2)
- EGFR (epidermal growth factor receptor)
- FAM149B1 (family with sequence similarity 149 member B1)
- FAM153A (family with sequence similarity 153 member A)
- FASTKD1 (FASTK mitochondrial RNA regulator 1)
- FOLH1 (folate hydrolase 1)
- FUBP1 (far upstream element binding protein 1)
- GGCX (gamma-glutamyl carboxylase)
- GOLGA2 (golgin A2)
- GPATCH3 (G-patch domain containing 3)
- GPRASP3 (G protein-coupled receptor associated sorting protein family member 3)
- IMPG1 (interphotoreceptor matrix proteoglycan 1)
- IQCH (IQ motif containing H)
- ITIH4 (inter-alpha-trypsin inhibitor heavy chain 4)
- LINC00574 (long independently transcribed non-coding RNA 574)
- MELK (maternal embryonic leucine zipper kinase)
- NALF2 (NALCN channel auxiliary factor 2)
- NOSIP (nitric oxide synthase interacting protein)
- NOX4 (NADPH oxidase 4)
- NR1H2 (nuclear receptor subfamily 1 group H member 2)
- NTRK2 (neurotrophic receptor tyrosine kinase 2)
- ODAD2 (outer dynein arm docking complex subunit 2)
- PIGB (phosphatidylinositol glycan anchor biosynthesis class B)
- POLR1HASP (POLR1H antisense, pseudogene)
- PPWD1 (peptidylprolyl isomerase domain and WD repeat containing 1)
- PRR5 (proline rich 5)
- RAD9A (RAD9 checkpoint clamp component A)
- SLC37A4 (solute carrier family 37 member 4)
- SNHG20 (small nucleolar RNA host gene 20)
- TCERG1 (transcription elongation regulator 1)
- TFAP2A (transcription factor AP-2 alpha)
- TM9SF1 (transmembrane 9 superfamily member 1)
- XBP1 (X-box binding protein 1)
- XPNPEP2 (X-prolyl aminopeptidase 2)
- ZC2HC1C (zinc finger C2HC-type containing 1C)
- ZNF839 (zinc finger protein 839)
- ZNF84 (zinc finger protein 84)
- ZNF93 (zinc finger protein 93)
- ZNHIT1 (zinc finger HIT-type containing 1)
- ZNRF4 (zinc and ring finger 4)
- ZP2 (zona pellucida glycoprotein 2)
- ZPBP (zona pellucida binding protein)
- ZRSR2 (zinc finger CCCH-type, RNA binding motif and serine/arginine rich 2)
- ZSCAN12 (zinc finger and SCAN domain containing 12)
- ZSCAN16 (zinc finger and SCAN domain containing 16)
- ZYX (zyxin)
- ZZEF1 (zinc finger ZZ-type and EF-hand domain containing 1)
